# BRD-K68174511_-666_MCF7_6.0_h_10.0_um

Organism: Homo sapiens
Source: Harmonizome dataset LINCS L1000 CMAP Signatures of Differentially Expressed Genes for Small Molecules
Set type: small molecule perturbation
Association: gene-small molecule associations by differential expression of gene following small molecule perturbation
Measurement: gene expression by L1000 assay

Increased expression (163):
1060P11.3 ABCC3 AKAP8L AKAP9 ALG13 AMDHD2 ANKRD10 ARFGEF2 ARFIP2 ARHGAP32 ARID4B ASPH ATF3 ATF4 AZGP1 BECN1 BRD2 BRD8 BTN3A2 CCDC28A CCNB1IP1 CCNL1 CD44 CDK12 CDK19
CDK5RAP3 CHI3L2 CLK4 COL9A2 CPD CROCCP2 CUL7 CXCL8 CYP1B1 DARS1 DDIT3 DDIT4 DDR1 DDX42 DEPP1 DUSP1 DUSP4 DUSP5 EIF1 ERBB2 EZH2 FASN FNBP4 FOXO3 GADD45B
GAS1 GBP2 GCC2 GOLGA8A GOLGA8B GOLGB1 H1-2 H2AC6 H2BC5 HBP1 HLA-B HNMT HNRNPD HNRNPDL IER3 IFRD1 ITGA5 ITGB5 JUN JUND KDM3A KDM5B KHDRBS1 KIF20A KLF6
KMO KTN1 KYNU LBP LDLR LETMD1 LOC100272216 LOC399491 LRBA LUM MAN2A1 MAPKAPK5 MBTPS1 MICALL1 MMP7 MTA1 MUC5B MXI1 MYC MYO6 N4BP2L2 NACA NAMPT NBPF10 NBR1
NDRG1 NEAT1 NEU1 NNT NPC1 NUPR1 OGA OGT P2RX4 PABPN1 PARP6 PCK2 PDE4DIP PDIA5 PDZK1IP1 PER1 PILRB PIP PKD1P1 PNKP PRKRIP1 QPCT RAP1GAP RBM39 RBM5
RETREG3 RND3 RSRC2 SAT1 SCD SCYL3 SELENOP SH3YL1 SKIC3 SLC1A3 SLC35F2 SLC39A6 SNHG32 SPATA20 SPG11 SRD5A1 SRRM2 SRSF6 ST6GALNAC2 STON1 STX1A TAF1D TARBP1 TGM2 TNC
TOM1L1 TOP2A TPX2 TSC22D3 TTC3 TXNL4B USP34 VIM WDR19 ZC3H11A ZFP36 ZNF451 ZNF692

Decreased expression (112):
- ASF1A (anti-silencing function 1A histone chaperone)
- OLFM4 (olfactomedin 4)
- ETS2 (ETS proto-oncogene 2, transcription factor)
- MAT2A (methionine adenosyltransferase 2A)
- ASAH1 (N-acylsphingosine amidohydrolase 1)
- CCND3 (cyclin D3)
- CHIC2 (cysteine rich hydrophobic domain 2)
- BAG5 (BAG cochaperone 5)
- FABP5 (fatty acid binding protein 5)
- GABPB1 (GA binding protein transcription factor subunit beta 1)
- LSM5 (LSM5 homolog, U6 small nuclear RNA and mRNA degradation associated)
- G3BP1 (G3BP stress granule assembly factor 1)
- SEC22B (SEC22 homolog B, vesicle trafficking protein)
- CYP4B1 (cytochrome P450 family 4 subfamily B member 1)
- TGFBR2 (transforming growth factor beta receptor 2)
- NAT1 (N-acetyltransferase 1)
- LMO2 (LIM domain only 2)
- GINS2 (GINS complex subunit 2)
- RPS11 (ribosomal protein S11)
- TIPIN (TIMELESS interacting protein)
- PIR (pirin)
- SLC30A1 (solute carrier family 30 member 1)
- WFS1 (wolframin ER transmembrane glycoprotein)
- PUDP (pseudouridine 5'-phosphatase)
- ID3 (inhibitor of DNA binding 3)
- ADH5 (alcohol dehydrogenase 5 (class III), chi polypeptide)
- SELENOW (selenoprotein W)
- MAPK1IP1L (mitogen-activated protein kinase 1 interacting protein 1 like)
- GRWD1 (glutamate rich WD repeat containing 1)
- GINS1 (GINS complex subunit 1)
- EFEMP1 (EGF-like fibulin extracellular matrix protein 1)
- PNP (purine nucleoside phosphorylase)
- SFN (stratifin)
- YWHAE (tyrosine 3-monooxygenase/tryptophan 5-monooxygenase activation protein epsilon)
- PPP1R3C (protein phosphatase 1 regulatory subunit 3C)
- CBFB (core-binding factor subunit beta)
- CALM1 (calmodulin 1)
- PIK3C2B (phosphatidylinositol-4-phosphate 3-kinase catalytic subunit type 2 beta)
- TSPAN7 (tetraspanin 7)
- PSMG1 (proteasome assembly chaperone 1)
- TFDP1 (transcription factor Dp-1)
- CD58 (CD58 molecule)
- GREM1 (gremlin 1, DAN family BMP antagonist)
- TCF4 (transcription factor 4)
- EIF5A (eukaryotic translation initiation factor 5A)
- B3GNT1
- PEX11A (peroxisomal biogenesis factor 11 alpha)
- POLR3K (RNA polymerase III subunit K)
- ADIRF (adipogenesis regulatory factor)
- GLRX5 (glutaredoxin 5)
- CXCL14 (C-X-C motif chemokine ligand 14)
- GLRX2 (glutaredoxin 2)
- SIVA1 (SIVA1 apoptosis inducing factor)
- FOXF1 (forkhead box F1)
- CPE (carboxypeptidase E)
- MME (membrane metalloendopeptidase)
- ABCD3 (ATP binding cassette subfamily D member 3)
- APIP (APAF1 interacting protein)
- GUCY1A1 (guanylate cyclase 1 soluble subunit alpha 1)
- SDC2 (syndecan 2)
- FGL2 (fibrinogen like 2)
- NR2F6 (nuclear receptor subfamily 2 group F member 6)
- PPIF (peptidylprolyl isomerase F)
- CDC25A (cell division cycle 25A)
- ISG15 (ISG15 ubiquitin like modifier)
- HNRNPA0 (heterogeneous nuclear ribonucleoprotein A0)
- ACOT7 (acyl-CoA thioesterase 7)
- CCNE2 (cyclin E2)
- TBPL1 (TATA-box binding protein like 1)
- DKK1 (dickkopf Wnt signaling pathway inhibitor 1)
- DUSP7 (dual specificity phosphatase 7)
- THBS1 (thrombospondin 1)
- INPP5A (inositol polyphosphate-5-phosphatase A)
- ADD3 (adducin 3)
- RTN1 (reticulon 1)
- HEY1 (hes related family bHLH transcription factor with YRPW motif 1)
- ID1 (inhibitor of DNA binding 1)
- KLHL7 (kelch like family member 7)
- GCH1 (GTP cyclohydrolase 1)
- QKI (QKI, KH domain containing RNA binding)
- SEPHS1 (selenophosphate synthetase 1)
- LEPROTL1 (leptin receptor overlapping transcript like 1)
- MFAP4 (microfibril associated protein 4)
- ATF5 (activating transcription factor 5)
- CKLF (chemokine like factor)
- MYH10 (myosin heavy chain 10)
- PPP3CA (protein phosphatase 3 catalytic subunit alpha)
- VDAC3 (voltage dependent anion channel 3)
- MALL (mal, T cell differentiation protein like)
- MAX (MYC associated transcriptional regulator X)
- RCAN1 (regulator of calcineurin 1)
- PCP4 (Purkinje cell protein 4)
- CD24 (CD24 molecule)
- TMEM50B (transmembrane protein 50B)
- LSM6 (LSM6 homolog, U6 small nuclear RNA and mRNA degradation associated)
- C1orf116 (chromosome 1 open reading frame 116)
- SDF2L1 (stromal cell derived factor 2 like 1)
- PHACTR2 (phosphatase and actin regulator 2)
- CLIC5 (CLIC family member 5)
- C6orf62 (chromosome 6 open reading frame 62)
- DCK (deoxycytidine kinase)
- SLIRP (SRA stem-loop interacting RNA binding protein)
- HPRT1 (hypoxanthine phosphoribosyltransferase 1)
- PTPRE (protein tyrosine phosphatase receptor type E)
- DKK3 (dickkopf Wnt signaling pathway inhibitor 3)
- DLC1 (DLC1 Rho GTPase activating protein)
- TIMM8B (translocase of inner mitochondrial membrane 8 homolog B)
- SFPQ (splicing factor proline and glutamine rich)
- VRK1 (VRK serine/threonine kinase 1)
- THAP11 (THAP domain containing 11)
- ARL3 (ARF like GTPase 3)
- TMX1 (thioredoxin related transmembrane protein 1)
